Organism: Homo sapiens
Source: Harmonizome dataset Tahoe Therapeutics Tahoe 100M Perturbation Atlas
Set type: drug perturbation
Association: gene-drug perturbation associations by differential expression of gene following drug perturbation
Measurement: gene expression by RNA-seq

Increased expression (100):
PDE4B CITED2 BMP10 MKI67 HSP90AA1 PDE4D CENPF HDAC9 B3GALT1 HJURP ALDH1A2 TOP2A GLI3 AEBP2 ANXA1 ASPM DIAPH3 PDE7B HSPA8 POTEF INTS6 SOX9 EEF2 SMC4 ANLN
BMP2K RPS6KA3 RPL3 AFG2A AHCYL2 PRKDC TXK SPTAN1 ROCK2 RALGAPA2 ERRFI1 CPNE2 CEP295 GSE1 DNAAF3 ZBTB38 UGGT2 NPAS2 FMNL2 ZSWIM6 LOC102724023 ITGA10 KMT2C PTMS VTI1A
TPX2 UTRN ITSN1 CCDC18 RCOR1 SGMS2 VRK1 CENPE SH3TC2 SDK1 FANCI SLC25A13 EIF4G2 SON MICAL2 HNRNPA1 BRD4 SYNE2 CCNH PPP1R15A PRSS23 NOTCH2 HDGF XRCC6 EFL1
RABEP1 PPM1L MAST2 PBK CKAP2 H2AZ2 XKR6 SPRY2 SOX6 MYEOV BSG CRPPA CNTLN ZNF438 CUX1 FAF1 PSPC1 RPL21 RIPOR2 SETD2 PABPC4 HEG1 NMD3 KNL1 FAM91A1

Decreased expression (100):
PTMA, GAPDH, HSPA5, TPT1, HSP90B1, GOLGA4, FLNB, TMSB4X, SCD, ERO1A, S100A6, RBM39, NF1, AHNAK, RPLP1, RPL35A, RPL13A, FBXO11, RPS6, RTN4, ANK2, ENOX1, ACTG1, NAMPT, TXNRD1,
ZNF292, PGK1, RPL11, INPP4B, TMSB10, STAT1, GARS1, RPS19, ZFAND3, ADAM10, NFAT5, RPL36, RPS25, PYGB, RPS13, RPL31, PPP2R2A, PNISR, SERPINB1, RPS27A, ROCK1, RPL27A, NAP1L1, RPL37A, P4HB,
ZBTB20, RPL26, RPL9, KDM3A, ADNP, CSDE1, RPS24, CDC73, BRWD1, TMEM41B, TAF1D, EXT1, HDLBP, KHDRBS1, QKI, RPL19, RPL34, TRIP12, RPLP0, PUM2, RPS12, ATP1B3, EXOC6B, DSCAM, TBC1D22A,
RPS20, BIRC6, TJP1, TAS2R14, TUT4, NCKAP1, CALR, EML4, PICALM, JMJD1C, HSPA9, GNAS, EIF4A2, RPL12, FUS, PABPC1, RB1CC1, SREBF2, CCNL1, GPHN, RPS27, RBM25, FKBP10, MINDY2, RPS21

Gene set: CP21R7_SNU-1
CP21R7 perturbation in SNU-1 cell line (Tahoe Therapeutics)
